LJP008 HA1E 24H-ABT-737-1.11
Homo sapiens, Enrichr library LINCS L1000 Chem Pert

Set type: genes differentially expressed after treatment with a drug or compound
Resource: https://clue.io/

Up-regulated or higher (83):
- KLHDC2 (kelch domain containing 2)
- DAPK1 (death associated protein kinase 1)
- IGL (immunoglobulin lambda locus)
- CAMK2N1 (calcium/calmodulin dependent protein kinase II inhibitor 1)
- PI3 (peptidase inhibitor 3)
- DPP4 (dipeptidyl peptidase 4)
- ZEB1 (zinc finger E-box binding homeobox 1)
- NCF4 (neutrophil cytosolic factor 4)
- CRISPLD2 (cysteine rich secretory protein LCCL domain containing 2)
- PLAC8 (placenta associated 8)
- IGKC (immunoglobulin kappa constant)
- PTPRC (protein tyrosine phosphatase receptor type C)
- FCGRT (Fc gamma receptor and transporter)
- SOX11 (SRY-box transcription factor 11)
- SPRR1A (small proline rich protein 1A)
- PLBD1 (phospholipase B domain containing 1)
- MFAP5 (microfibril associated protein 5)
- BCAT1 (branched chain amino acid transaminase 1)
- ACKR3 (atypical chemokine receptor 3)
- ALOX5AP (arachidonate 5-lipoxygenase activating protein)
- FRS2 (fibroblast growth factor receptor substrate 2)
- TGFB3 (transforming growth factor beta 3)
- SNX7 (sorting nexin 7)
- MFAP4 (microfibril associated protein 4)
- C6orf62 (chromosome 6 open reading frame 62)
- KLF4 (KLF transcription factor 4)
- RAD21 (RAD21 cohesin complex component)
- ALDH2 (aldehyde dehydrogenase 2 family member)
- PERP (p53 apoptosis effector related to PMP22)
- FBLN1 (fibulin 1)
- NBEA (neurobeachin)
- SPINK5 (serine peptidase inhibitor Kazal type 5)
- ITGAM (integrin subunit alpha M)
- FCER1A (Fc epsilon receptor Ia)
- CSTA (cystatin A)
- SERPINB2 (serpin family B member 2)
- CLEC2B (C-type lectin domain family 2 member B)
- FBXL12 (F-box and leucine rich repeat protein 12)
- CREB1 (cAMP responsive element binding protein 1)
- FBLN2 (fibulin 2)
- MEST (mesoderm specific transcript)
- JPT2 (Jupiter microtubule associated homolog 2)
- TYROBP (transmembrane immune signaling adaptor TYROBP)
- EVI2B (ecotropic viral integration site 2B)
- ITM2A (integral membrane protein 2A)
- SPARCL1 (SPARC like 1)
- ASS1 (argininosuccinate synthase 1)
- CORO1A (coronin 1A)
- IL13RA2 (interleukin 13 receptor subunit alpha 2)
- CCT2 (chaperonin containing TCP1 subunit 2)
- XIST (X inactive specific transcript)
- AKR1C1 (aldo-keto reductase family 1 member C1)
- OXTR (oxytocin receptor)
- MNDA (myeloid cell nuclear differentiation antigen)
- LYZ (lysozyme)
- ATP2A3 (ATPase sarcoplasmic/endoplasmic reticulum Ca2+ transporting 3)
- ZNF318 (zinc finger protein 318)
- PRDM2 (PR/SET domain 2)
- PTPRK (protein tyrosine phosphatase receptor type K)
- ITGB2 (integrin subunit beta 2)
- STC1 (stanniocalcin 1)
- IDE (insulin degrading enzyme)
- MMP10 (matrix metallopeptidase 10)
- MDM2 (MDM2 proto-oncogene)
- RTN1 (reticulon 1)
- FOXF2 (forkhead box F2)
- SUPV3L1 (Suv3 like RNA helicase)
- SDC1 (syndecan 1)
- PENK (proenkephalin)
- SCG2 (secretogranin II)
- GZMA (granzyme A)
- ZFP36 (ZFP36 zinc finger CCCH-type)
- OLFM4 (olfactomedin 4)
- F2RL1 (F2R like trypsin receptor 1)
- VPS28 (VPS28 subunit of ESCRT-I)
- ASNS (asparagine synthetase (glutamine-hydrolyzing))
- ASPN (asporin)
- ALAS1 (5'-aminolevulinate synthase 1)
- NELL2 (neural EGFL like 2)
- MMP3 (matrix metallopeptidase 3)
- TIMP3 (TIMP metallopeptidase inhibitor 3)
- CD52 (CD52 molecule)
- KRT13 (keratin 13)

Down-regulated or lower (31):
NME4, RHOBTB3, LMNA, NEFL, PON2, ORC1, CD59, ADD3, SERPINA5, LOC100505650, TNC, TNNT1, PDLIM5, CYP24A1, LGALS3, MAP7, SFRP1, LAMP1, PLOD2, H2BC8, ASPH, HACD1, ESR1, CCL18, CLDN10,
PEG10, CYP1B1, MMP7, TM4SF1, FGG, CDKN1C
